Set: LIFR
Species: Homo sapiens
Database: Harmonizome dataset LINCS L1000 CMAP CRISPR Knockout Consensus Signatures
Description: leukemia inhibitory factor receptor alpha. This gene encodes a protein that belongs to the type I cytokine receptor family. This protein combines with a high-affinity converter subunit, gp130, to form a receptor complex that mediates the action of the leukemia inhibitory factor, a polyfunctional cytokine that is involved in cellular differentiation, proliferation and survival in the adult and the embryo. Mutations in this gene cause Schwartz-Jampel syndrome type 2, a disease belonging to the group of the bent-bone dysplasias. A translocation that involves the promoter of this gene, t(5;8)(p13;q12) with the pleiomorphic adenoma gene 1, is associated with salivary gland pleiomorphic adenoma, a common type of benign epithelial tumor of the salivary gland. Multiple splice variants encoding the same protein have been found for this gene. [provided by RefSeq, Jul 2008] (NCBI Entrez Gene Database, 3977)
Link: https://ncbi.nlm.nih.gov/gene/3977
Set type: gene perturbation
Association: gene-gene associations by differential expression of gene A following perturbation of gene B
Measurement: gene expression by L1000 assay

Increased expression (247):
MAP7, SNAI2, MAGEA3, PEG10, IKBKE, TM4SF1, PERP, JAG1, CCN2, LRRC15, DYNLL1, SLC38A1, AEBP1, MIR22HG, HSD17B2, CTSK, PDGFRA, NFATC3, CEL, COMP, TOB1, RHOBTB3, POSTN, JCHAIN, FN1,
SFRP4, GADD45A, SGCE, LMNA, ID1, TIMP3, HMOX1, AKR1C2, AK1, MBL2, KRT19, COL16A1, SIK1, VTCN1, MAGEA12, ASNS, MARCKS, APOBEC3B, AGR2, TENT5A, ELN, SLC26A2, RCAN1, ATF3, MXRA7,
THBS4, TAGLN, CPB1, RRS1, GLS, DYNC1LI2, EMP1, H2BC12, CCNA2, KIF5B, STK26, SIRT3, COL2A1, HMGCS2, PMP22, NOTCH2NLA, CDH11, TOX3, DSP, APOD, KRT14, RIN2, TNNI2, CRISPLD2, SLC20A1,
GALNT3, ESRP1, SPINK1, SH3TC1, KRT15, NPEPL1, AMIGO2, HTRA1, TPSAB1, INHBA, NEAT1, PFDN4, ID3, UAP1, JAM3, PRKCZ, KLF6, TTR, MMP1, PDE4DIP, PXDC1, THBS1, PAPSS1, SERPINF1, RABGAP1L,
SCGB2A2, UGT2B17, SKIC2, CGA, GNG11, MYC, ENPP1, PCOLCE, TGFBI, IER5, MAGEA1, DPYSL2, DCN, AKR1C1, PFDN2, KRT23, DLK1, AHSG, GNA11, OAT, CADM1, WEE1, ASPN, RRAGA, MYO1B,
PLEKHM1, CDC20, THBS2, NOTCH2, JMJD6, PNN, PLXNB2, H2BC5, SPAG9, COL6A2, BICC1, RNF115, ESRP2, ACTA1, IGFBP6, SOX10, CRISP3, SLC39A6, PTN, PPFIA1, SEMA3C, STEAP3, GABRP, CYB5R1, PIP,
GUCA2A, COL11A1, SLC16A6, EPS8L2, H1-2, CYP1B1, PHACTR2, PHLDA2, RCAN3, ECM1, BMP2, COL6A3, APOA2, RAB1A, KRT20, EPB41L4B, SYNGR3, SPAG1, PHLDA1, COL10A1, HSPA1A, TNNT3, TCP1, LAMA2, PDGFRB,
IGF2BP3, MXRA8, NPC1, HES1, KRAS, TASP1, ATP6V1C1, PPP1R14B, SUN1, SENP6, MAEA, FBLN2, ATP7A, BTBD3, ASPH, SLCO4A1, CHORDC1, GAREM1, DUSP5, BHLHE41, C11orf24, MYO6, ABHD3, TVP23B, RCAN2,
HEPH, SCGN, PSCA, CREB1, SPATS2L, RGS16, SDC2, ITGBL1, NID2, NTRK2, SCGB1D2, MPRIP, TPD52, CASD1, DSE, PCNA, TRPS1, PLEC, TMEM70, ANGPTL2, KLF9, COL8A2, FST, MICAL2, LTF,
TRIO, ADCY2, ELOC, KRT16, PCDH9, AKAP9, TPM1, CILP, AGAP1, UCK2, SLC3A2, DOCK9, KLHL21, SLC25A32, EFHD1, DDX39A, SGK1, ADD3, SRPX, DKFZP586I1420, TAX1BP3, FRZB

Decreased expression (250):
TMSB15A, PRPF4, DNAJA3, RNF167, TFPI, TGM2, BMP4, ALDH1A2, NMU, IGFBP2, CD200, GANAB, SLC47A1, LAMP3, NUSAP1, CFI, ZDHHC6, ATP6V1D, SORD, SERPINB9, EMX2, CDH2, SCNN1A, HBB, MTUS1,
TNFSF10, LTA4H, TNFAIP8, TACSTD2, EIF5A, STOM, RNF130, DHTKD1, SELL, TARP, ACP3, BCHE, IGFBP5, NRGN, RAD23B, DIRAS3, AQP1, NME4, IFITM3, TIMM22, GREB1, ENO2, AKAP12, MSLN, EIF2S3,
HSD11B1, AKAP8, JPT2, WFDC2, ABLIM1, PCP4, LSM5, C7, SRGN, GSTP1, PITPNC1, IFITM1, CADPS2, CCL4, IDH2, CXCL6, HS2ST1, ASF1B, LMNB1, CCL18, SLC6A8, SALL1, CARHSP1, RPS6KA2, GPI,
SHCBP1, KCNJ15, LRIG1, PDZK1, AK4, GPC4, ALCAM, SFTPC, SERPINB4, CTSH, HILPDA, RPL36, C1orf115, GYPC, KLK10, G6PD, PLN, ZNF200, CASP2, LMO2, RAPSN, IFITM2, ADAT1, LITAF, MAOA,
NQO2, PDZK1IP1, C1orf54, ARID4A, KLK8, ASH2L, ITGB3, EIF4B, TRMT2B, GSTT1, ZFP36L1, LCN2, ERLIN2, SYK, TM7SF2, NHS, ZNF318, RPS6KA1, MSRB1, AMACR, PNMA2, PCGF2, RASGRP1, F2R, ACAD8,
AOX1, MMRN1, TCEAL2, AQP9, CHRDL1, SLC25A11, EIF3K, NCAPG2, LIG1, ALDH1A1, DTWD1, CLDN10, MPHOSPH8, UBXN7, DDR2, TREM1, TARBP1, DPYD, MTARC2, CRYM, GOLM1, MAOB, ARHGAP6, GATM, IMPA2,
ASRGL1, SPATS2, COX15, TMEFF1, NTS, ABHD10, SLC25A5, PDLIM1, HCP5, MRPL36, SPARCL1, CSGALNACT1, HERC5, NMB, DLST, CAMK2N1, LYZ, PTGER3, MPPED2, OXA1L, ECHDC2, MNDA, PLEKHA1, IQGAP2, PTCH1,
PACSIN3, PCCB, BCAT1, PRKD1, PELI2, CDH6, FBP1, MTHFD1, GPR183, SFTPA2, IL15, LIPT1, HAL, ADRA2A, BANK1, LGALS13, ALDOC, CYP4F3, ZNF184, PCLAF, PLEK, GUCY2C, ERP29, MYBL2, HSDL2,
APOC1, HAUS4, CNOT8, NKX2-1, PSAT1, ALOX15B, SLC2A4RG, MPP1, DCHS1, THSD7A, RLN1, FADS1, RHOBTB1, ZNF189, GCA, JADE1, SYNGR2, ATP5PD, IARS1, WNT5A, CXCL1, BAX, CAV2, NETO2, MT2A,
POLR2I, SFTPB, MECOM, ESR1, MSX1, PBX1, SIAH2, MAL, MT1E, P4HB, ACOX2, AMMECR1, LPCAT1, IGF1, COG4, RASSF2, PITX1, GNS, SOX17, DCXR, MEOX2, GINS3, CPVL, RNF187, PHACTR4
